Organism: Homo sapiens
Source: Harmonizome dataset NIBR DRUG-seq U2OS MoA Box Gene Expression Profiles
Set type: drug perturbation
Association: gene-drug perturbation associations by differential expression of gene following drug perturbation
Measurement: gene expression by RNA-seq

Increased expression (194):
BLVRB, SQSTM1, PSMB6, PSMB2, PSMB4, PSMB7, SOD1, PSMB3, AKR1B10, CALY, MT2A, PSMB5, MSRB1, PSMC5, LSM10, UFD1, PSMD4, FTL, PSMC4, CARD19, TRMT112, MLLT11, PSMD2, NDRG1, DYNC1I1,
IFI27L2, TMEM205, CLU, CXXC1, UNKL, TUBA4A, PSMC3, GPX3, PSMA7, HINT1, POMP, ATP6V0B, CISD1, PRDX5, TXN2, ANXA7, PSMA1, S100A6, ATP6V0E1, PRR9, CCL26, CYP4F11, RPP21, CCL3, PSMA5,
RNF181, COXFA4, PSMB1, CLPB, DPH3, ADRM1, SYT2, IL18, NQO2, PELO, TIMP1, GPNMB, EMC3, SFTPA2, CD44, TPST1, NAT8, GABARAPL1, PRDX1, KRT18, TUBA1C, SRGN, GSTP1, SRXN1, PDLIM4,
HRNR, CD59, SHC1, UPP1, TANGO2, COA6, VCP, TRIM54, CSF2, S100A11, IL1A, METAP1, PADI4, S100A10, MAP1LC3B2, TTC1, SCG2, FAM241B, PSMD6, BABAM1, TNIP1, REXO2, XAGE1A, CALB2, MRPL52,
TNFSF9, NDUFC2, CASP4, NOP53, TMBIM6, MAN2B1, TMEM171, SNX29, GCNT2, NRIP3, LRP10, SPANXB1, ACOT13, FAM219A, ZFAND2A, TMEM258, CCL2, AIFM2, GLRX, UBC, EPDR1, MAFG, CYB5R1, RHOF, PSMD11,
ADAMTS12, SNX21, LRRFIP2, PSMD1, HTATIP2, LGALS8, ZNRD2, CTSD, FOSL1, OSGIN1, ROM1, LRCH2, TTC9B, HECW1, OAF, NFASC, PSMA2, PSMD14, PLK3, HSPB8, PCSK1N, ACO2, GHITM, AP4B1, DLGAP3,
MMP10, ETV5, TUBB4A, KRT34, CPEB2, KIAA0319, FLYWCH1, NSFL1C, IER3, MYH14, GGT1, LY96, PSMA3, NDUFB9, CCN2, EIF3K, PPP3CA, SCPEP1, DYNLL2, FRMD6, RPL37, GK, ABHD4, PSMC2, CXCL3,
DRC10, DNPEP, NBDY, GSTO1, SEL1L3, STK17A, LAMB3, TMEM59, SELENOK, SLC38A6, CCDC88B, HMOX1, VPS29, ATP5MG, SPANXA1, UBA52, TRIML2, DPCD, CCL4

Decreased expression (252):
DHRS2, IMPDH2, TPM1, FEN1, BIRC5, ID3, ID1, SCD, MCM6, STMN1, GINS2, MAGED1, MTHFD1, MARCKSL1, DTYMK, GPC4, UNG, CENPM, RRM2, KREMEN2, RAB34, MCM3, WWC3, SNX5, TK1,
ZNF428, PXMP2, MVK, E2F1, KRT80, SSRP1, PTMA, JTB, TYMS, BCL2L12, PPP1CA, CDC45, MCM7, NXN, PLCXD1, CKB, TPI1, RUSC1, PAICS, PPM1G, SAMD11, HNRNPD, DHCR24, CDK4, MAB21L4,
NONO, ACKR3, P3H4, LAGE3, PKIB, SIVA1, STMN3, SERPINH1, HIRIP3, HACL2, CHD4, SHOC1, DNAJB2, PRAME, CMTM3, MRPL30, PCLO, ESYT1, PYCR1, SHMT2, HDGF, EPHB2, CNN1, CNN2, CARHSP1,
PCLAF, HSPB1, CIRBP, CRABP2, RHOBTB3, ARF5, RAD51, SLC29A4, KLHDC8B, CYCS, CISD3, N4BP1, AURKB, MCM8, NIPSNAP2, TRIM28, C1orf198, NT5C, RCAN2, MCM5, HEBP1, HSD17B4, LSM4, LFNG, RANBP1,
LAMA5, BOP1, SLC4A2, SH3D19, DNAJC9, ARHGEF35, CAVIN1, UBAP2, ZNF580, ZMIZ2, HAPLN1, TXNRD2, LBHD1, BEX2, SDF2L1, HAGHL, CTSC, DUT, BOK, NPM1, LAMTOR4, PAFAH1B3, MKI67, KLK6, MTHFD1L,
SMARCB1, RTN4R, LDHA, DCXR, TMSB4X, MOV10, KANK2, ANP32B, NPM3, USP22, ITGB4, SAFB, CBX1, COMMD4, PLAC8, RXYLT1, TFDP1, ILKAP, RAB7B, CXCL14, ARHGEF10, ERG28, NUPR1, ILK, METRNL,
DSCC1, SMG9, P3H3, PCBP4, SOX4, TUBB, EFNA4, UBTF, PIKFYVE, MTCH1, MPST, MDK, CBX2, TP73, POLE, SFPQ, DNAJA1, ZCCHC3, DEK, TAF11, RFLNB, APOBEC3B, SGMS2, FLOT1, NUDT22,
FAXC, MYBL2, DCBLD1, HERPUD1, RMI2, POLD3, CSRP2, TARDBP, CDC20, SPARC, USP11, ELOVL6, OLFML3, DIPK1B, SYNGR2, RAB32, ARMCX2, YDJC, PSMC3IP, CTDSP2, TMEM222, AP1M2, SRMS, SLC29A1, CCNI,
GEMIN4, JUND, RNASEH2A, RPL22L1, MRAS, ATP5F1B, GABARAP, ARHGEF17, CCDC85B, PLCD1, TXNDC17, COMTD1, DCHS2, UBE2I, TUBA3C, RARG, AKR1A1, MAD2L2, NUDT16L1, FBXO42, JPT1, IQCC, CDC25B, CNDP2, FSCN1,
MCM10, XRCC5, MICAL3, CGB8, MPP2, NEURL1B, CRIP2, ANTKMT, SLC6A8, COPRS, PPCDC, PCOLCE, KCTD15, SEC16A, PFDN1, GALNT17, PFKL, TGM1, RBL1, TAOK1, C1orf122, ARMC6, DHCR7, SNX7, GCNT1,
ARMC1, CHEK2

Gene set: AB-18-YN11_0.01uM
Dose=0.01uM, Carfilzomib, Proteasome inhibitor targeting PSMB1, PSMB2, PSMB5, PSMB8, PSMB9, PSMB10 (Novartis, 11556711)
Link: https://pubchem.ncbi.nlm.nih.gov/compound/11556711
